Organism: Homo sapiens
Source: Enrichr library LINCS L1000 Chem Pert
Set type: genes differentially expressed after treatment with a drug or compound
Resource: https://clue.io/

Up-regulated or higher (54):
ADH5, AKAP13, AKT3, ASRGL1, BTF3P11, C2CD5, C5, C6orf62, CALM1, CASP6, CBLL1, CCDC144A, CCL25, CD81, CDC14A, CDH3, CDHR1, CENPN, CEP76, DCAF10, DRD2, DUSP22, DYNC2LI1, EPN2, ERLIN1,
FAM149B1, FBXO9, GNG13, GRID2, IFRD1, IPO9, JUN, KIFC3, KNG1, LONRF3, MAIP1, MIR9-1HG, MVB12B, NPRL3, NR0B1, NR0B2, PKP3, PLCE1, PLS1, PMM2, PTGDR, PTK2B, REX1BD, RRP8, SLC27A3,
SMC1A, SNCA, SOS2, TPI1

Down-regulated or lower (33):
ANO10, ARHGAP28, ATXN1, AURKA, BATF, CA12, CBFA2T2, CDK2, CIZ1, CLTA, DLGAP1, DLGAP4, DSG2, EDA2R, GMNN, KIAA0509, LAMB4, LHFPL6, NAXD, NOLC1, NOTCH1, NPC1, NPEPL1, NUP133, PTPRO,
REEP4, RPA1, SLC26A1, SOX11, WNT7A, WSB2, ZNF821, ZNF83

Gene set: CPC006 HT29 24H-uk 356618-10.0
